Human CD4+Tlymphocytes 25 years vs 64 years GSE62374 aging:131
Homo sapiens, Enrichr library Aging Perturbations from GEO

Study: GSE62374
Set type: genes differentially expressed between older and younger samples
Resource: http://www.ncbi.nlm.nih.gov/geo/

Up-regulated or higher (306):
CXCR4, ETV3, RASD2, ZNF683, GNLY, VPS37B, FOXO1, ZFP36, SBDSP1, PELI1, AEN, CDR2, SPTY2D1, RPS4Y1, SNORA67, DHRS3, H2BC8, CMTM8, MED16, SOWAHC, PNO1, UBXN2A, MTFP1, DUSP2, MED30,
MPZL3, AVPI1, GALR2, BTG1, H2AC20, INPP5E, SEC14L2, DUSP4, MRFAP1, PDE4D, SC5D, TP53BP2, USP3, KLF6, DDIT4, ZXDB, CSNK1D, PGRMC2, ANKRD9, DNAJB9, ERRFI1, LLPH, IRF1, FASN, MAGOHB,
GADD45G, GABARAPL1, ASNSD1, IRS2, PDCL3, RPS26, SRSF2, DUSP8, ST6GALNAC6, FAM53C, GZMM, FTH1, ID1, FUT5, MMD, ZBTB21, DIMT1, SGK1, SLC3A2, CHMP1B, CDC50B, GPRIN3, ZNF784, SLC2A14, SNHG8,
WARS2, SLC7A5, KLF2, CENPN, HSPA5, YBEY, EZR, ICOS, SOCS3, H2AC18, KISS1R, JUN, SRGN, COQ10B, GTF3C1, ADNP2, OSER1, LRRC8C, NRBF2, GDPD5, INTS12, TACO1, BTG2, DYNLT1, DYNLL2,
ATP5MK, DCTN6, SLC35D2, MASTL, NSMCE3, ENO2, TOB1, RGS1, MMP9, SNHG1, PTGER4, SERPINB6, PLEKHF1, IL4R, RGPD2, SOX8, FEM1C, H2AC19, BCL3, ZNF845, WNT7A, WHAMM, P2RY8, CSGALNACT2, CD8A,
SNRPG, DNLZ, TXNDC11, H2AJ, ZNF791, LYPD3, IDI1, SRSF6, ZNF830, SNHG7, SNORA52, BHLHE40, ZNF394, JUNB, H2BC21, GPR18, FOSB, LDOC1, P2RY10, RRP8, YPEL5, ZIK1, GSTM3, ERAP2, SMAD7,
SNORA70, SNIP1, EXOSC6, BCL7B, JMJD6, CLK1, ELF1, ZNF24, RNF103, TRAPPC2B, CIRSR, TMEM185B, SLC2A3, LEPROTL1, TSPYL1, JOSD1, KANSL2, CSRNP1, DNAJB1, RGCC, RGS16, SNHG5, NFKBIZ, FGFBP2, PASK,
ODC1, NKG7, CD70, ADGRG1, FEN1, CCR7, SNORA2C, PFKFB3, IKZF5, POLR2D, H1-4, H2AC21, HBP1, SNRK, NXT1, C19orf48P, S1PR5, DCHS2, ANKRD37, HES4, GTF2B, RGPD8, CIB1, RPS26P11, NR4A2,
TOE1, GADD45B, PIP4P1, ZNF766, CDKN1A, H2AC6, RSL24D1, GSPT1, CCNT1, TP53INP2, ARID5A, DSC1, DDX24, SNHG15, NAP1L5, JMY, TENT5C, GZMH, DPYSL4, NUDT2, METRNL, ZNF689, DDIT3, MTRFR, RGPD6,
SOCS1, TPRG1L, SNN, CRIP2, PJA2, ZNF622, DUSP5, KLHL36, ZFAND2A, TRMO, FOS, EMD, DHX8, ARRDC2, MRM3, HNRNPL, PTS, ARL4C, MED26, SNORD68, CHRAC1, LAMC3, CEBPZ, RHBDD2, SNHG17,
H1-10, MIDN, FOSL2, BRF2, CCR4, ISCA1, PPP1R15A, ID3, TMEM11, NDEL1, ZFP36L2, MORC2-AS1, HSD17B14, SCAND1, FBXO8, IRF2BP2, SIK1, ZNF570, TIPARP, EIF1, RHOG, PNMA3, LRRC14, CCDC59, PLK3,
ARHGEF35, TNFAIP3, ZNF350, CTSW, ENDOG, S1PR1, MUL1, GPR132, FBXO32, CGRRF1, RBM38, TAMALIN, H1-3, GADD45A, COIL, H2BC3, AP3M2, H2BC4, TADA2B, CCL5, DBH, TCEAL2, SERTAD1, FAM43A, ZNF800,
CCNH, SESN3, JUND, PIK3IP1, RAB30, TSC22D3

Down-regulated or lower (294):
ACTR3, ADM, AIF1, ALDH1A1, ALDH2, ANXA2P1, AOAH, AP1S2, AQP9, ASGR1, ATP6V0D1, ATP6V1D, B4GALT5, BASP1, BBS2, BCL11A, BLOC1S1, BLVRB, BTK, C5AR1, CARD9, CCZ1B, CD14, CD27, CD300C,
CD300LF, CD33, CD36, CD68, CD74, CD86, CD93, CDK5R1, CEBPD, CELA1, CEP350, CFD, CHP1, CHRNB1, CHST13, CHST15, CHST7, CHURC1, CISD1, CLEC12A, CLEC4A, COQ10A, COTL1, CPVL, CRISPLD2,
CSF1R, CSF3R, CST3, CTDSP2, CTSH, CTSS, CTSZ, CUTALP, CXCL8, CXXC5, CYBB, CYP1B1, CYP27A1, CYP2E1, DCAF12, DCAF7, DDX43, DPYSL2, DR1, DYNLL1, E2F2, EDRF1, EGR1, EMILIN2, EOMES,
ERGIC1, EXD3, F5, FAM78A, FCER1A, FCER1G, FCGR2A, FCGRT, FCN1, FES, FEZ2, FGD2, FGL2, FGR, FHL1, FLJ41455, FOLR3, FPR1, GCA, GIMAP1, GIMAP8, GLRX, GOLGB1, GPKOW, GRN,
GSTM1, GSTT1, GTPBP4, GVINP1, HAVCR2, HBA1, HBA2, HBB, HBEGF, HCK, HDHD2, HENMT1, HK3, HLA-A, HLA-DMA, HLA-DMB, HLA-DPA1, HLA-DPB1, HLA-DRA, HLA-DRB1, HLA-DRB3, HLA-DRB5, HLA-DRB6, HMOX1, HNRNPA0,
HNRNPA1P33, HSPA1A, HSPA1B, IER3, IFI30, IL13RA1, IL27RA, IMPA2, INTS8, IPO13, IRAK3, IRF8, ISG15, ITGAX, JAML, KCTD12, KHDC4, KLF4, KLRB1, KRT72, LACTB2, LAP3, LASP1NB, LGALS2, LILRA2,
LILRA3, LILRB2, LMO2, LMO4, LOC100505715, LOC644936, LRRN3, LTBR, LY86, LYN, LYZ, MAFB, MARCKS, MARCKSL1, MCEMP1, METTL13, MFSD1, MGST2, MNDA, MOSPD2, MRPL51, MS4A6A, MS4A7, MSRB1, MT1F,
MTMR11, MYL12A, MYOM2, NACA4P, NAPRT, NAPSB, NCF1, NCF1C, NCF2, NCF4, NFE2, NPL, NRROS, NTPCR, NUAK2, NUP214, OAZ2, OSCAR, PADI4, PAQR8, PARP1, PARP4, PCMT1, PDCD6, PECAM1,
PHF13, PID1, PIGV, PILRA, PLBD1, PLCG2, PLEK, PLPBP, PNPO, POGLUT1, PPT1, PRAG1, PRCP, PRDM8, PRDX4, PSMD2, PTAFR, RAB22A, RAB31, RAB32, RGS18, RGS19, RIMS3, RN7SK, RNASE2,
RNASE6, RNF130, RNF144B, RNU4-1, RNU4-2, ROBO3, RPL7, S100A11, S100A12, S100A8, S100A9, SACM1L, SAMD9L, SCPEP1, SEMA4A, SERPINA1, SERPINE2, SHTN1, SIGLEC10, SIGLEC14, SIRAL2, SIRPA, SLC11A1, SLC15A3, SLC1A5,
SLC25A20, SLC2A6, SLC35A5, SMCO4, SNORA12, SNORD13, SNORD33, SNORD3D, SPI1, SRSF1, STT3A, SUMF1, SYK, TARP, TBXAS1, TCFL5, TGFBI, TIMP2, TLR8, TM9SF2, TM9SF3, TMEM131, TMEM156, TMEM250, TNFRSF1A,
TNFSF10, TNFSF13B, TP53, TRIB1, TST, TTL, TYROBP, VCAN, VSIR, WARS1, WASHC3, YWHAH, ZC2HC1A, ZFHX3, ZFP36L1, ZKSCAN1, ZNF512, ZSWIM6, ZSWIM7
